CRCGN013_HEPG2_24H:D02
Homo sapiens, Harmonizome dataset Carcinogenome Chemical Perturbation Carcinogenicity Signatures

tretinoin 20.1 um perturbation at 24 h in HEPG2 (Carcinogenome)

Set type: small molecule perturbation
Association: gene-small molecule perturbation associations by differential expression of gene following small molecule perturbation
Measurement: gene expression by L1000 assay

Increased expression (28):
HOXA5 GFOD1 AMDHD2 DDX42 MLLT11 ADRB2 CEBPA LCN2 RPL39L LOC122526780 HERC6 ECH1 HMOX1 PCK2 CXCR4 DFFA SDHB KIFBP DDX60 MAP7 DNMT3A DDIT4 NFKBIA HYOU1 GPER1
UBE2L6 SAE1 GLYAT

Decreased expression (39):
TRIB3, OXA1L, LOC124907782, DUSP6, HSD17B11, CAB39, IER3, INPP1, FAT1, ELAC2, TNFRSF21, ST6GALNAC2, HMGCS1, NRIP1, TM9SF2, HACD3, FOS, TM9SF3, GLRX, USP6NL, ZNF586, GNAS, PTPRK, FOXO4, HMGA2,
POLR1D, PLS1, EGR1, TUBB6, PLOD3, PPARG, MAP4K4, TXNDC9, SNX11, FASTKD5, EDN1, UBE3C, RAP1GAP, CHIC2
